Set: LHFPL2
Organism: Homo sapiens
Source: Harmonizome dataset CM4AI KOLF21J CRISPRi Gene Perturbation Atlas
Set type: gene perturbation
Association: gene-gene perturbation associations by differential expression of gene A following perturbation of gene B
Measurement: gene expression by RNA-seq
lipoma HMGIC fusion partner-like 2. This gene is a member of the lipoma HMGIC fusion partner (LHFP) gene family, which is a subset of the superfamily of tetraspan transmembrane protein encoding genes. Mutations in one LHFP-like gene result in deafness in humans and mice, and a second LHFP-like gene is fused to a high-mobility group gene in a translocation-associated lipoma. Alternatively spliced transcript variants have been found, but their biological validity has not been determined. [provided by RefSeq, Jul 2008] (NCBI Entrez Gene Database, 10184)

Increased expression (205):
EXTL1 FLACC1 SPATS1 IL23R TSKS ITIH2 AMER2 ODF4 HSP90AB1 TMPRSS6 H3-7 APOD PCDH20 OTP SPEGNB ADCY4 CD34 C17orf113 GPR150 PEAR1 FOXA2 PTGFR OR2B6 SP7 CA6
PECAM1 SLC30A4 DDN OLFM4 UNC45B FOXR1 GRXCR2 HAS1 LKAAEAR1 CD3G ZC2HC1B PRSS21 FAM161B DDX53 PMCH ITIH6 TNFSF4 OIT3 TSHZ1 B3GNT6 OCSTAMP C3orf22 POPDC2 FGL1 TXNDC8
IFNL3 LSP1 RASAL3 CCR8 OPN4 ASB9 TREX2 KLHL33 STX11 DNAAF1 CLDN16 ASDURF SRARP STRIT1 OR2I1 TLR1 TACSTD2 CLEC3A HEATR9 PI16 ROBO4 SLC26A4 MAP3K7CL NR1H4 CD93
LAPTM5 SLC22A14 FPR1 ATP13A4 CCIN TMEM95 DMP1 TUBA3D SPATA31G1 CTSE VWA7 ALOXE3 OR13G1 PSKH2 TBC1D10C RNASE11 EMX2 POF1B CSTA ASTL KCNA6 OR56A3 ZNF703 CT55 HAMP
TRIM7 ISL2 CTSW NR5A1 SYNGR4 PHACTR3 IBSP DMRT2 KCNV1 PGR KLK6 MLIP PATE4 LHX2 TEKT5 RILPL1 IL19 SLC25A31 GFI1B TMPRSS15 PHOSPHO1 WFDC10A POU4F3 PLA2G4E GPR146
IL26 TRIM29 LAMP5 LAMP3 OR14A2 CCDC154 PGM5 GREM1 CCNO HYAL4 ZNF366 ALOX15B FIBIN MUC1 FLOT1 SOX3 SAPCD1 MAF C6orf136 DNAH1 HIRIP3 ZNF627 H2BC11 CEP152 ARGLU1
INPPL1 LGALS3BP NCF2 BARX1 LRRC39 SKIC8 TMTC2 CLBA1 LMOD3 TUT7 TAS2R5 KIF5A LRRC37B ANKRD37 LDOC1 LGR4 CDC73 ETV6 KDM4B IL12RB2 FAM216A DNAJB14 PDLIM7 CCDC136 ROM1
LTF CRY2 KNOP1 SNW1 NGLY1 PDCL3 TMEM200C PEA15 MBD5 PDXP NEU3 ZSCAN21 PMEPA1 UNK KCTD15 H2BC14 ABLIM3 NTSR1 SYVN1 CPHXL2 SPAG4 SQOR PCDHGA7 IFI35 TBX22
LRFN4 DELE1 GCNT4 MATN1 BEND3

Decreased expression (100):
AP5S1, CPNE5, TDRD7, PCDHAC1, FLI1, HRH4, IL12A, APOB, RPA4, AMIGO1, PSMD6, B3GNT3, NAT16, B3GNT8, IL2RB, BRICD5, LRRIQ4, HORMAD1, SPDEF, PSD2, ASCL3, GGN, GOLGA6B, SLC6A12, PVRIG,
CKM, HNF1A, MYH7B, SLC2A7, SERPINB2, KCNA1, ARHGAP40, CCDC177, SIDT1, OR4D1, BASP1, SHISA8, KLK10, PCDHB11, EVPLL, MED6, PCP4, CDHR2, LHFPL2, SLC2A3, ANOS1, FBXO42, TUBGCP2, NLGN3, NRG4,
CADM1, BTBD8, SLC5A6, BACE2, AVEN, KITLG, TXNRD2, ARHGEF26, ERG, SPATA13, HDGFL2, GAL3ST4, HLCS, IFIH1, IQANK1, MAEA, LRRFIP2, ZNF445, MINDY3, PRDM15, TTLL10, KDM6B, ASAH1, AGMAT, GTF3C2,
PAQR6, BTN1A1, KCTD14, SLC43A2, TRPV5, C6orf52, CRACDL, ARHGAP19, DDX50, CLASRP, WDR4, GTF2H2, SBK2, NAA40, ZNF710, KLHL17, API5, ASXL3, SPPL2A, MGAT5, RHBDL2, CYB5D1, LRRC27, PHKA1, ARID1B
